# A-Vietnam-1203_CIP048_RG4-2004(H5N1)NS1trunc124_2day-MOI-10^4_None_GSE44445

Organism: Homo sapiens
Source: Harmonizome dataset GEO Signatures of Differentially Expressed Genes for Viral Infections
Set type: virus perturbation
Association: gene-virus associations by differential expression of gene following viral infection
Measurement: gene expression by microarray

Increased expression (300):
ISG15, WDR19, SHFL, FBXO39, BCAT1, CD109, RRP15, INO80, PARP14, RIN2, LGALS3BP, IRF1, EIF2S3, BRCC3, PSMB4, BOLL, TAF4B, EXOC1, AP3M2, C1QL1, CALML5, ZBP1, TRIM6-TRIM34, CHRNA3, IL10,
SPATA4, TIFAB, STAT1, NTM, UNC13A, SNAP91, OR4C46, OR5K4, HTR1F, GRK1, MPHOSPH10, CXCL17, H2BC17, ACSL6, APOD, RBBP8, HLA-F, AIDA, LRRTM2, DCX, TXNDC11, FGF6, CDH23, NUP98, FAM90A1,
DNAJC5B, TRIM5, HABP2, CDKN2A, AGBL1, STPG4, ATP6V1G3, AIM2, DAZ2, GMPPB, CDH7, PSMB10, DNTTIP2, CACNA1B, IFI35, PKD2L1, GNL2, TAF1B, PRSS42P, TAL2, EOMES, RNF213, OR10J5, NFXL1, HOXD13,
CALB1, ELF1, OR2H1, MITD1, CRYBA2, PRKRIP1, LLPH, STING1, HES7, MPZL3, DNAJC25, B4GALNT3, LSM3, FGF5, PTH2R, TLX3, MPP1, MAS1, ASB13, TSSK3, CDH10, PPA1, EDAR, ZC3HAV1, OR5K1,
IFIT2, CAPN8, SPATS1, MRPL47, DDX24, PNPT1, SAXO5, SDR9C7, GRAMD2B, HSD17B3, DUOXA2, ALPI, PROZ, KCND1, NLRC5, CDHR1, FOXK2, PSMB3, PLAC8L1, SLC5A9, COL19A1, BACH1, STAT2, NOX1, PFKP,
OR5M1, MPEG1, SKIC3, WDFY2, PSME2, TMA16, TBC1D13, SLC12A1, GLRA1, ZCCHC18, CHL1, DDX60, ARL6IP5, DGAT2L6, DKK2, CD47, KYNU, PRKX, C2, MRPL2, TGS1, OXSR1, ZFP42, HDX, NAAA,
PHETA2, IFNG, CD40, HOXC10, AP1S3, PNO1, LOXL4, ADAMTS13, SPCS2, USP18, PHGDH, LHX2, MRPL27, CPNE4, SHANK1, PNP, IL12RB1, DSC1, MRTFB, ERAP1, MAB21L2, VWA5B1, IBSP, OR51B4, LGI1,
AQP4, PTPRZ1, ANKRD1, TAS2R39, THEM5, ACTR5, KERA, RIT2, SPRYD7, CD2, LDLR, ELAVL3, NUDT13, TMEM51, RIGI, CCL19, NAP1L2, EIF2AK2, BNIP1, EIF4A3, UBA7, GDF2, TM9SF1, PPM1E, NOC3L,
GUCY2D, ZBTB5, SH2D1A, IRF7, BATF, NEB, RPUSD2, SULT1B1, MANF, VMO1, SP9, RPE65, AGAP2, HSPA5, UCN3, SPINK1, UGT2A3, TEX46, SNCB, TBCB, EXOC4, FEZF2, STOML1, CBLN3, CLVS2,
PARP8, CDKL3, ACMSD, DCP2, OR2T4, XAF1, SLC4A10, MOV10L1, SLC35C1, SLC30A8, C3orf18, RNF31, ZUP1, BMP10, ELOVL2, CD160, CALB2, DPPA4, MRPL35, SYCP1, SP110, DSG1, HERC6, UMOD, ALKAL2,
TBPL1, HAPLN2, TMEM132E, DRD1, TRIM56, DYNC1H1, TAS2R31, GHITM, SLAMF8, HAND2, IL2RB, GABRA1, CMPK2, FAM135B, XCL1, LIPI, SEC61B, KEAP1, REXO4, SLITRK3, PSMB6, CNTNAP3, SLC30A10, LEPROTL1, ACER3,
OAS2, OPCML, AP4E1, ISL1, CNGA3, SNRNP40, VPS54, ADAMTS6, RP1L1, GID8, DNAJC15, GPR61, GNAL, NMI, ZNF454, KCNQ5, GUCA2B, UBD, TRIM31, EDDM3B, CFAP97D1, PUS7L, PSPN, SIX2, SHQ1

Decreased expression (300):
DENND2C, RNF144A, MEI4, RPGR, BRI3, WIPF2, GSDMA, ABCA3, RPS6, PTCH1, TRIM60, SOX17, CFAP20DC, TAF4, RBM12B, RPS25, GPATCH8, PDHB, DIP2B, AIFM3, IPO11, XK, NKIRAS1, SLC30A9, DNAJC6,
DCUN1D2, LANCL1, FZD7, CCDC182, RPL35A, OR5K2, MBD5, MOSPD2, TBXT, TATDN3, ZNF267, PCDH15, STOX1, DPY19L2, STARD13, OPA1, FAT3, CDK19, SCN8A, PABPC4, NF2, ADARB2, OPN4, OR7A5, CHN1,
FOXD1, CINP, CLPX, RASGRF1, GPR173, S100PBP, XPR1, SPIRE1, TMEM65, TMEM184C, SLC4A4, PPP2R3A, ARID4B, PLAC1, TSPAN14, TRIM23, ARHGAP20, RNMT, HENMT1, MYPOP, KCNS2, FMNL3, PYROXD1, SLC17A1, ZNF385B,
PAG1, TESK2, PANK1, ASIP, FBXL2, ADGRF2P, RAB6A, DDX17, WRNIP1, CHD5, SLC45A4, COIL, GNAS, SRR, ENTREP3, IFT80, KIAA2013, CDC14B, HMBOX1, ATXN2, SSBP2, RCHY1, LOC101928761, ACOX3, CNTNAP4,
NSD1, RIC3, TIMM9, PCDH9, USH2A, GCGR, AGGF1, PTAR1, MBOAT1, MTUS1, ZNF398, GABARAPL2, PIRT, ODF1, CLDN16, CLCN2, RBAK, ADRB3, CAPRIN2, CYP3A5, SLC35D3, PXDN, SEPHS1, ARHGAP24, DAP3,
SERPINA7, GPX5, SLC18A2, BRD8, MYOT, CLEC16A, TSNAX, SAMTOR, BAMBI, PRADC1, DIABLO, RPL9, ZFP37, PPP2R5E, ARHGAP44, CABP2, KIAA1755, OR5A1, GAPVD1, CLOCK, KANSL1, PROK1, SGPP1, ATP13A5, CHRNA9,
DLC1, DRP2, BTF3L4, STYXL2, RLBP1, VWC2L, AGPAT5, KRR1, STX17, HAPLN4, KRTAP15-1, RET, CBX2, EIF4H, OR1L6, KRT32, SLC30A4, TMEM201, TET3, GRIN2C, TMEM132B, PREPL, RBBP9, OR5B17, ZNF248,
WDR33, TMCC3, RASGEF1C, GFAP, ITSN2, SVOP, OR10AG1, TGM3, OGT, NDUFS3, SEMA6A, ARHGAP18, C5orf22, USP34, PTPRQ, KRTCAP2, NHSL1, PRELP, OR8U3, RC3H2, KRTAP1-3, TRPC1, NUCLEOLIN, MNAT1, LOC100129924,
SENP6, NBR1, LYZL6, SMPDL3A, PRTG, NOVA1, SYT14, NTNG1, ZFP2, DSG2, PNMA2, POMT1, LPGAT1, FAM169A, IFT20, HS6ST2, CCDC27, UBE2H, HIC2, PDE11A, MSX2, OR51A7, ACOT4, FEZF1, UPF3A,
MYO10, ZZZ3, RPA1, OSGEPL1, PCED1A, DGKE, LMBR1, PRRC2B, FSD2, IGFN1, PFN2, BLCAP, RAB9B, IHH, SMAP1, GPR143, NEK9, POLR2M, SCTR, PRICKLE3, FGD5, SHC4, SFXN4, MTOR, MTFMT,
DPYSL5, UPK3A, MYOG, SEPTIN3, VSTM2B, CCR4, IL7, AKAP7, GPHN, RASA1, GNB3, TBX15, BICDL1, ZNF319, POGZ, SLC38A8, GABRG3, NFATC3, RNF216, TRIM32, PDZD2, DMXL1, ZRANB1, UBE4A, PNLIPRP2,
ABLIM3, TENM1, JSRP1, EIF3H, ACTRT2, POU3F2, ATP6V1B1, CBFA2T2, CYP7A1, MND1, KDM3A, CHMP3, EFHD1, MBNL2, UBQLN2, PRP4K, RNFT1, MSH4, CSTPP1, DGKI, ZNF287, YPEL4, NTRK3, ZNF565, PPEF1

Study: GSE44445
Link: http://www.ncbi.nlm.nih.gov/geo/query/acc.cgi?acc=GSE44445
